Organism: Mus musculus
Source: Enrichr library HDSigDB Mouse 2021
Set type: gene signatures collected for Huntington's disease research
Resource: https://www.hdinhd.org/

Genes (350):
Eif5, Anapc16, Serpinh1, Hspa1a, Gusb, Mfsd1, Stk35, Plaa, Ccnb1, Esyt3, Heatr6, Hspa1l, Commd10, Ccn1, Nmnat1, Simc1, Bach1, Srsf6, Mis18bp1, Fam204a, Them4, Tmx1, Hspa4l, Tor1aip2, Mthfr,
Cbx4, Parp3, Prkab2, Tpx2, Chic2, Nt5dc1, Cct4, Commd2, Ints7, Gucd1, Cdca3, Yif1b, Spring1, Ltbp3, Polr1f, Ect2, Dclre1c, Hspe1-rs1, Nfkbid, Hexim1, Slc19a2, Phlda1, Yju2, Nup155, Kctd18,
Plin2, Sp2, Ecm2, Mknk2, Tedc2, Nipbl, Clmn, Fgf7, Srd5a3, Chrnb1, Psmf1, Gprasp2, Mcm5, Atr, Jun, Syde1, Mrpl58, Ing3, Trim17, Morc4, P4ha2, Stox1, Hspa9, Apc2, Abcc5,
Tbl2, Rpl13, Espl1, Clec14a, Maip1, Plod1, Dnajb1, Atxn7l1, Fbn1, Umps, Emc3, Slc35c1, St13, Csrnp2, Zscan12, Tcp1, Aph1b, Cpped1, Gas2l3, Rad54b, Papola, Swt1, Tigar, Krr1, Psma1,
Ints12, Arih2, Lrrc3, Mat2a, Ormdl1, Ccdc166, Cdc42ep4, Disp1, Cenpu, Cct6a, Sesn2, Gpx7, Synpo2, Ubox5, Prmt3, Dhfr, Gabpb1, Mpdz, Nucb1, Ppp1r15a, Ifitm2, Crlf2, Lman2l, Spopl, Cenpk,
Pmaip1, Tgs1, Pi4k2b, Rad51ap1, Tbrg4, Rgl1, Rbm34, Zfyve27, Ssbp1, Cnpy4, Ddias, Pwwp3b, Rprd2, Dcun1d3, Hjurp, Plagl1, Cct5, Ubc, Stat6, Hspa1b, Dnaja1, Slc43a2, Ebna1bp2, Ahsa1, Trip6,
Psmd1, Gadd45b, Mesp2, Mrps6, Med29, Lpar6, Ier3, Nol11, Chek1, Pvt1, Ciapin1, Psmd11, Azi2, Zbed3, Cr1l, Cbx5, Arrdc4, Ccl17, Cacybp, Prdm16, Trappc5, Taok3, Traf6, Herc4, Rsrp1,
Ino80e, Hspb1, Tcta, Dedd2, Map3k7, Trim65, Prkab1, Epc1, Prdm2, Hspa8, Ero1a, Cct7, Bmp2k, Psph, Mtbp, Gnao1, Chordc1, Stbd1, Ccdc127, Psmc6, Crem, Vps54, Ubxn2a, Rora, Eny2,
Cryab, Shq1, Phactr2, Eif4ebp2, Rapgef6, Slc7a5, Dph7, Acr, Opa3, Esco2, Erich6, Gmeb1, Trip4, Hr, Psmc2, Cul4b, Cenpe, Ttf2, Tnfsf9, Alkbh3, Rdh12, Tyw2, Slu7, Tcf19, Nosip,
Cks2, Ccdc97, Hspd1, Osgin2, Mms22l, Cys1, Cdt1, Inip, Dnaja4, Myo1e, Utp23, Fkbp4, Zbtb39, Enpp3, Stil, Fam221a, Palld, Ncstn, Ino80, Ccdc126, Fam76b, Vwa1, Zmynd19, Ociad2, Cars2,
Bag3, Myct1, Adrm1, Mtf1, Lrrcc1, Cenpq, Hmbs, Surf6, Psme4, Rce1, Apba3, Gk5, Smg5, Hspa4, Aldh18a1, Ccdc77, Tmed8, Cdca2, Tmem98, Snhg5, Brf2, Kazn, Atf3, Mxd1, Dab2,
Ubl7, Cybc1, Rbm8a2, Leng1, Zfand2a, Edn1, Cog2, Gapdhrt2, Fxr1, Atad2, Ubxn4, Odc1, Bsdc1, Naa16, Calhm6, Cdkn2b, Tax1bp3, Cradd, Chac1, Ube2b, Slc40a1, Nfatc2ip, Pknox1, Ddx19a, Sec22b,
Taf7, Edrf1, Scamp3, Mettl18, Hsph1, Mpg, Mthfd2, Scyl3, Nlrx1, Fam219a, Plcxd1, Tedc1, Tmem33, Cyp2s1, Btbd19, Hsp90aa1, Adgra3, Micu1, Btf3l4, Olfml3, Tmem248, Slc67a2, Dtwd2, Crcp, Kdm8,
Brca2, Pradc1, Nfya, Angpt2, Kif18a, Rpl7l1, Ccdc117, Ubr2, Srd5a1, Rbl1, Pex1, Srsf7, Uspl1, Mrps2, Tmem41b, Slc5a3, Xrcc2, Nrde2, Tent5a, Flt1, Taf5, Uaca, Tacc1, Tuft1, Cdk20

Gene list: Genes Up-Regulated In Influence Of Hsp90 Inhibitor On Expression In R6/2 HD Mice GSE29681
Study: GSE29681
